# THZ-1

Organism: Homo sapiens
Source: Harmonizome dataset LINCS L1000 CMAP Chemical Perturbation Consensus Signatures
Set type: small molecule perturbation
Association: gene-small molecule associations by differential expression of gene following small molecule perturbation
Measurement: gene expression by L1000 assay

Increased expression (14):
- GADD45B (growth arrest and DNA damage inducible beta)
- ADH1B (alcohol dehydrogenase 1B (class I), beta polypeptide)
- FOS (Fos proto-oncogene, AP-1 transcription factor subunit)
- EGR1 (early growth response 1)
- CASP10 (caspase 10)
- CACNA1H (calcium voltage-gated channel subunit alpha1 H)
- VAV3 (vav guanine nucleotide exchange factor 3)
- LYN (LYN proto-oncogene, Src family tyrosine kinase)
- KLHL3 (kelch like family member 3)
- VGLL1 (vestigial like family member 1)
- CHRDL1 (chordin like 1)
- CRYAA (crystallin alpha A)
- ARHGEF9 (Cdc42 guanine nucleotide exchange factor 9)
- IGFBP5 (insulin like growth factor binding protein 5)

Decreased expression (26):
PRPF4, MYBPC1, EPHB2, MYH3, TTC4, KLHL41, TNNC2, TPM3, SLN, MAMLD1, RABGAP1, SH2D4A, TNNI1, ZMYM2, CSRP3, MYL11, MYF6, ABCC3, CHMP7, TTN, SART3, P3H4, CD40, CASP7, VASH2,
AOPEP
